Gene set: Cobimetinib_Hs 766T
Species: Homo sapiens
Database: Harmonizome dataset Tahoe Therapeutics Tahoe 100M Perturbation Atlas
Description: Cobimetinib perturbation in Hs 766T cell line (Tahoe Therapeutics)
Set type: drug perturbation
Association: gene-drug perturbation associations by differential expression of gene following drug perturbation
Measurement: gene expression by RNA-seq

Increased expression (100):
- IL1RAPL1 (interleukin 1 receptor accessory protein like 1)
- TIMP3 (TIMP metallopeptidase inhibitor 3)
- B2M (beta-2-microglobulin)
- MEF2A (myocyte enhancer factor 2A)
- EPB41L1 (erythrocyte membrane protein band 4.1 like 1)
- CLU (clusterin)
- B4GALT5 (beta-1,4-galactosyltransferase 5)
- SAMD9 (sterile alpha motif domain containing 9)
- RPS3 (ribosomal protein S3)
- SQSTM1 (sequestosome 1)
- ENO1 (enolase 1)
- KRT6A (keratin 6A)
- KIAA1217 (KIAA1217)
- ABCA1 (ATP binding cassette subfamily A member 1)
- ARL6IP1 (ARL6 interacting reticulophagy regulator 1)
- MBNL2 (muscleblind like splicing regulator 2)
- PLAT (plasminogen activator, tissue type)
- NCOA3 (nuclear receptor coactivator 3)
- ZC3HAV1 (zinc finger CCCH-type containing, antiviral 1)
- RPS12 (ribosomal protein S12)
- RPS8 (ribosomal protein S8)
- RPS2 (ribosomal protein S2)
- ABTB2 (ankyrin repeat and BTB domain containing 2)
- RPS6 (ribosomal protein S6)
- CSNK1A1 (casein kinase 1 alpha 1)
- PGK1 (phosphoglycerate kinase 1)
- SEMA5A (semaphorin 5A)
- PLEKHA1 (pleckstrin homology domain containing A1)
- PARP14 (poly(ADP-ribose) polymerase family member 14)
- KRT17 (keratin 17)
- WARS1 (tryptophanyl-tRNA synthetase 1)
- IFITM1 (interferon induced transmembrane protein 1)
- TKT (transketolase)
- IFIT2 (interferon induced protein with tetratricopeptide repeats 2)
- ANKRD33B (ankyrin repeat domain 33B)
- IGF2 (insulin like growth factor 2)
- PTMA (prothymosin alpha)
- EHF (ETS homologous factor)
- DHRS3 (dehydrogenase/reductase 3)
- MYOF (myoferlin)
- GLYAT (glycine-N-acyltransferase)
- LGR4 (leucine rich repeat containing G protein-coupled receptor 4)
- IFI6 (interferon alpha inducible protein 6)
- FNIP1 (folliculin interacting protein 1)
- P4HA1 (prolyl 4-hydroxylase subunit alpha 1)
- PLPP1 (phospholipid phosphatase 1)
- ADM (adrenomedullin)
- DSCAM (DS cell adhesion molecule)
- N4BP2L2 (NEDD4 binding protein 2 like 2)
- PHLDB2 (pleckstrin homology like domain family B member 2)
- IFI44 (interferon induced protein 44)
- NUCKS1 (nuclear casein kinase and cyclin dependent kinase substrate 1)
- BHLHE40 (basic helix-loop-helix family member e40)
- KIF16B (kinesin family member 16B)
- DDIT4 (DNA damage inducible transcript 4)
- IFIT3 (interferon induced protein with tetratricopeptide repeats 3)
- UBE2H (ubiquitin conjugating enzyme E2 H)
- REL (REL proto-oncogene, NF-kB subunit)
- GNPDA1 (glucosamine-6-phosphate deaminase 1)
- IFITM3 (interferon induced transmembrane protein 3)
- TPT1 (tumor protein, translationally-controlled 1)
- RPL37A (ribosomal protein L37a)
- PNISR (PNN interacting serine and arginine rich protein)
- S100A2 (S100 calcium binding protein A2)
- RSAD2 (radical S-adenosyl methionine domain containing 2)
- NR3C1 (nuclear receptor subfamily 3 group C member 1)
- KCNK1 (potassium two pore domain channel subfamily K member 1)
- SET (SET nuclear proto-oncogene)
- IFI44L (interferon induced protein 44 like)
- MXI1 (MAX interactor 1, dimerization protein)
- SPATS2L (spermatogenesis associated serine rich 2 like)
- EPSTI1 (epithelial stromal interaction 1)
- BZW2 (basic leucine zipper and W2 domains 2)
- MDK (midkine)
- EIF1 (eukaryotic translation initiation factor 1)
- IFIH1 (interferon induced with helicase C domain 1)
- DDX60L (DExD/H-box 60 like)
- CD9 (CD9 molecule)
- ARGLU1 (arginine and glutamate rich 1)
- CALD1 (caldesmon 1)
- MXRA5 (matrix remodeling associated 5)
- GBP2 (guanylate binding protein 2)
- SAMD9L (sterile alpha motif domain containing 9 like)
- ZNF292 (zinc finger protein 292)
- PRELID2 (PRELI domain containing 2)
- XRN1 (5'-3' exoribonuclease 1)
- FNDC3A (fibronectin type III domain containing 3A)
- ERAP2 (endoplasmic reticulum aminopeptidase 2)
- DLG1 (discs large MAGUK scaffold protein 1)
- SLC45A4 (solute carrier family 45 member 4)
- GBP4 (guanylate binding protein 4)
- DDX60 (DExD/H-box helicase 60)
- MARCKS (myristoylated alanine rich protein kinase C substrate)
- ANXA1 (annexin A1)
- APOL6 (apolipoprotein L6)
- CDKN2A (cyclin dependent kinase inhibitor 2A)
- S100A11 (S100 calcium binding protein A11)
- MBD5 (methyl-CpG binding domain protein 5)
- ISG15 (ISG15 ubiquitin like modifier)
- EXOC4 (exocyst complex component 4)

Decreased expression (100):
CD55, FLNB, STC1, ITGA2, NDRG1, CD44, PALM2AKAP2, MBNL1, ITGA6, BCL2L1, MT2A, TMSB10, OSMR, LMO7, ASPH, CEMIP, DUSP6, EMP1, MYO10, DOCK5, SLCO4A1, ITGA3, HMGA2, LRRFIP1, ST3GAL6,
MACF1, PHLDA1, DUSP4, MAP4K4, POTEF, FOSL1, RICTOR, MTSS1, CDK6, ABL2, SMAD3, DCBLD2, KIAA0040, DDAH1, PSD3, IRF2BP2, ZEB1, ACTN1, EZR, NTSR1, CMIP, EPHA2, EGR1, LUZP1, RASAL2,
LOC112694756, ITGB4, SIPA1L3, HIVEP3, TOP1, THSD4, EFNA5, SYNJ2, CD59, PRSS23, FOXP1, BCAR3, TINAGL1, SH3BGRL3, PTPN12, TNS4, CUL4B, NRIP1, CSNK1E, CYB5R3, MSN, HSD17B2, DOCK4, OSBPL3, APLP2,
PYGL, YWHAB, CAPRIN2, RIN2, ACER3, HM13, FAM107B, LRRC8C, TBC1D8, CAP1, PCDH1, ASAP2, ERC2, ADAMTS16, SHC1, SLC38A2, DPYSL2, PLEC, UHRF2, RAP1B, ANTXR2, CDCP1, TPM4, NAV2, RAI14
